CRCGN009_HEPG2_24H:O06
Homo sapiens, Harmonizome dataset Carcinogenome Chemical Perturbation Carcinogenicity Signatures

geldanamycin 0.62 um perturbation at 24 h in HEPG2 (Carcinogenome)

Set type: small molecule perturbation
Association: gene-small molecule perturbation associations by differential expression of gene following small molecule perturbation
Measurement: gene expression by L1000 assay

Increased expression (1000):
CDPF1, LCN2, P4HA2, HSPA1A, TIMP2, UBE2L6, HSPB1, CDK7, ABCC5, NR3C1, DUSP14, BAG3, ABL1, H2BC21, TXNL4B, FOXJ3, PPP1R13B, ATP11B, CYTH1, CGRRF1, FRS2, FOXO4, DNM1L, RAB11FIP1, UBQLN2,
ETV3, ZNF362, TM9SF2, ASB7, DHRS7, ADI1, FAM20B, GPATCH8, CIAO3, TP53BP2, MSRA, YPEL5, MCHR1, TRAPPC6A, RRS1, IL2, TENT4A, TM9SF3, TPD52L2, UGDH, ATG16L1, H1-5, KIRREL1, BCO1, FBXO7,
BLCAP, MYEF2, MTRF1L, PDE12, EED, POU1F1, TMEM109, GLRA1, EPN3, CFLAR, IFNA6, IKBKE, CHMP6, BNIP3L, NHERF2, VN1R1, MAGIX, VAV3, ZNF221, QSER1, LOC122526780, IL21R, MYO10, CABP2, CDH12,
GNAI1, ANO10, POU6F2, FOXD2, NDUFAF5, B3GALT5, DSTYK, PURG, ANKS1B, FLT4, P2RX2, GABRA5, ZSCAN2, GABRA3, IMPG2, VHL, POU3F4, CABP5, TAF13, OR3A2, FASTKD5, MEST, CAPN1, OPN1SW, MKRN3,
IFNA2, ROS1, SCAI, PKD2L2, P2RY10, CACNA2D1, FOXL1, GPR50, BCL2L11, CPLX2, GOLT1B, FABP2, SPACA1, LINC02854, NCOA3, PRKCD, FBXO11, AP4E1, TAPT1, PHAF1, CCT8L2, TEF, IBSP, CASS4, ZNF675,
LGMN, PTMS, KCNA4, FGF8, ATP2C1, IL17F, ACOXL, CIRSR, ZXDB, HCRTR1, SEMA3D, BIRC2, TNIP1, ZNF460, FRMPD4, ZBTB7C, OR11A1, CNPY3, CNTN5, H2BC14, MS4A2, CFAP68, TMLHE, CYSLTR1, FSCN2,
ZIC4, ANO2, ZNF749, CD160, PDE6A, ZMYM5, IL3, ZNG1A, MBTD1, IKZF2, FGF12, EFCAB14, HMHB1, ADRB1, CEP97, CYSLTR2, PAK4, GTPBP8, MLNR, FSTL4, FOXE3, BMP3, SLC35F5, ORC4, TWF2,
DGKE, PPP2R5A, NRDE2, TAPBP, USP7, AANAT, AKAP5, FOXD3, TLX3, CFAP43, FBXO22, FOXB1, PSMD9, ZNF493, RAG2, H4C7, DCC, NPVF, SOX1, PDE6H, VPS50, TRPC5, ARMCX4, ABHD4, GPR85,
LRPAP1, RCE1, WNT7B, PLA2G2F, TRPC3, TRMT9B, GSC2, ZKSCAN8, TAS2R9, HOXA2, GPATCH2L, PBOV1, DNAJC28, GBX2, POU4F3, ZNF391, CTSD, PTTG2, OR2J2, CCDC144A, DCAF13, ZDHHC7, PRAF2, TLL1, LRIT1,
DLGAP1, GP5, KCNH6, BRSK2, ZNF780B, PRKX, PAPOLB, ADAMTS8, ZNF549, RAD21L1, SPOCK3, TEX12, PSG2, LMAN1L, AMELX, TAS2R7, NIPAL3, XCR1, PRDM9, SLC2A4, SLC25A30, ZNF37A, CNGA1, NOX3, NEUROG3,
CRYBA1, CRX, GCNT4, CLDN14, EXO5, SYN3, DRD3, C5AR2, LMTK2, RNF11, ZNF254, HUNK, CHRNB4, BAD, PYGO1, PSMB8, SPRYD7, PKN1, ZNF16, SERGEF, FAM204A, CARMIL1, PTPN1, XCL1, KIAA0408,
LRRTM4, SIX2, TRIM49B, RASSF8, CCNA1, IMPG1, USP53, USH2A, PDE6C, GNRH1, TMEM212, PCDHGA11, PPP4R3B, NDEL1, ZNF345, NPBWR2, OR2W1, IFNAR1, OR3A1, S100A5, TIMM22, GPR32, VEZT, COQ8B, F11R,
TULP1, TNFSF18, GNGT1, SLC35A3, OR2F2, RFX3, BTBD7, KNL1, CD48, ZBTB3, SUV39H2, H2BC12, ASIC2, ZNF394, GLRA3, EXOC6B, ZNF343, CAPN11, NEUROG2, INHA, KCNE1, HMGCR, OSER1, GRWD1, MDM4,
SSTR1, TBR1, GNRHR, CABP1, TRPV5, ADGRD2, MCF2L2, ZNF674, GNAT1, CD22, KCNAB3, PTPN14, LBX1, OR2J3, RFPL1, SARAF, PACS1, VCPIP1, FAM135A, SPTLC2, NPHP1, KCNB2, STYK1, B3GALT1, PDE5A,
OR2B2, ADGRF1, THSD4, ACP3, ZBTB33, SEC14L4, TBC1D22B, KIF24, ZNF234, IFNW1, CCNK, SYF2, HDAC2, TMCO1, TWSG1, RAB40A, RERE, NPDC1, SPIN2A, ZNF471, LGALS12, WDR33, DDHD2, CLCA4, ZNF157,
PAQR5, EPHA5, ELK4, EPB41L4A, SPICE1, CSF1R, PPM1A, GH2, VGLL1, MFSD6, SOX14, MMAB, MGAM2, NTN1, TESK1, NTN3, SETD2, PIK3CA, OSGIN1, TNFRSF9, MYH15, NRXN3, PRKRIP1, TBX5, GRM7,
SRC, RSF1, NR2C2, PHC3, ATG14, ST8SIA2, NEU2, ZNF225, GADD45G, CDKL5, HOXD12, SSTR2, RTF2, B3GALT2, E2F2, MROH9, BMPR2, VENTX, FASLG, MED25, WBP11, IFNA8, TMEM50A, FEZF2, CA4,
ZNF585B, OR7C1, ADRA1A, TNF, GCM2, MAP3K13, DDI2, PPARA, SMG1, SLC11A2, IFT54, MMP25, RAVER2, CGB8, NOTCH1, GTPBP10, PDLIM1, MC5R, PRKN, TIGD6, ZNF81, OBP2B, AGBL3, CD200R1, ZFP2,
RNLS, TBX4, SPATA17, ZNF214, PLEKHA2, NDUFA5, FAM13C, RFNG, CHD6, CORO1A, ADCYAP1R1, ANP32D, NECTIN1, HBP1, MS4A12, GPR25, SHB, GHSR, NAB1, BTC, GRIK1, DSE, RASAL2, PTK2, GP6,
OR7A10, DGKB, THNSL1, TACR1, CYP2A13, PITPNM3, ADRA1B, RNF2, XPO7, MTMR7, COTL1, GIPR, RFXAP, ZSCAN12, TERF2IP, MYO5A, IFNA5, MAGEB4, PTPRS, SPO11, SSTR5, HIC1, KCNJ5, PLCH1, IQCC,
NME8, ASMT, KCNQ4, SEMA6C, SMIM40, GLP2R, GPR162, BEST2, CACNA1C, SCN11A, CD226, KLRB1, FAM90A1, PPIAL4H, NOL10, PPARGC1B, ADCY10, ELAC1, H2BC17, ATP2B3, ANKRD44, MC3R, SCN8A, LCOR, CNKSR2,
RXFP3, H1-4, DLX4, SEMA3E, ADRA2C, FUT1, SIX6, KIAA1614, VGLL4, CD7, AKAP6, ATXN3L, SACK1E, ZBTB39, JUP, NR5A1, TCEA2, HOXD11, ABI1, TGFB1, ZNF80, GFI1B, MAPKAPK2, PPARD, IL4,
SPATA31C1, NRXN1, ELOA2, KRT37, SMAD4, CNTNAP3B, LAMB4, MC1R, HOXD13, ADAMTS20, GPX5, OSBPL2, MILR1, NDUFAF7, CD59, CNGB1, HRH4, RALB, PNMA3, ZFX, MAGEC3, GRIN2B, CTNND1, TAF7L, GABPA,
RAB27B, RAC2, UCP1, BSN, ZNF132, MTSS2, CCDC121, PHF13, ATP1B4, KCNK13, ZNF550, ZNF440, PCDHA2, ZNF350, FSHR, RBMS2, ZNF407, PEX2, BBX, MAGEB3, GPR173, EMC10, AIPL1, IL26, CDH20,
ZNF10, GPR87, CDH8, OXCT1, ZNF250, EDDM3A, KRTAP9-9, TTC9, CDC14A, EDDM3B, SPAG7, IL5, SIGLEC8, CLUL1, CDK5R2, ALOX12, ERV3-1-ZNF117, JPH2, OR10H2, SCT, HES2, CEMP1, GHR, KMT2D, SENP7,
ACTR8, INVS, HOXD10, ULBP1, KCNB1, PROZ, MSH4, SLC18A3, GPR63, KLF3, POLR2A, SCN2B, TLR3, RHD, PTPN21, LBR, ZBTB10, ERP44, TMEM132A, TAF1, CYP20A1, HOXB3, TAS2R4, INSL5, TAS2R10,
VPS53, FRMD4A, NKX2-8, PEDS1, SNX7, OTULINL, CNOT8, GFM1, GNB5, WASF3, GALR1, PCLO, CRYGB, RGL4, POMC, RBP3, H2BC3, FBRS, RNASE7, SORCS3, BGLAP, ZNF154, GJA5, MKRN1, OPRK1,
CDK17, SCRN3, IL18RAP, HOXD3, SNTG2, CDKL1, LAP3, DOT1L, SLC5A4, HTR1D, PI3, TXK, PNRC1, GEMIN8, SLITRK2, EXOG, PACC1, ZFP69B, HOXD9, TRPM1, TIAM1, UNC13A, LSM14B, TMEM156, NKX2-5,
DRD1, CRTAM, STMN3, EIF4A2, AVPR2, BTNL2, DLX6, ANXA11, P2RX3, ANKH, PCDHB11, FLT3LG, MPPED2, PRSS23, MOK, ZFP64, PTPN6, GRM5, CPLX3, KHDRBS2, EFNB1, CD28, SERINC1, OSBPL7, TMOD2,
PEX5L, PRKAG2, DMTF1, DIAPH3, PDHX, PCDHA10, TAS2R13, MRTFA, HS3ST3B1, KRTAP2-3, HDAC5, TRPV6, TDRD3, RCAN3, OR2H2, SCGB1A1, GYPE, HCRT, CCL16, CHRNB3, NTRK1, PYY, NR1H2, OMP, ZNF235,
ZNF682, TRIM11, PAPOLG, RBM22, ENTPD2, PSG5, S1PR5, BNC1, MORC1, TCP10L, PLA2R1, MGST3, GRN, PHF14, R3HCC1L, CD177, IGF2R, SMNDC1, OR2B6, EFNA2, CYTH3, GJA9, ATXN2L, IFNA16, TTC22,
OTUD7B, YY1, HCN4, CLCN4, HTR2A, CAMK4, IFNA1, RALGDS, PRDX5, KLRC3, CMKLR2, SLCO5A1, AHDC1, CSN1S1, GARRE1, RIPK4, PDZD7, JPH3, EDN3, NHLH2, IL12B, CAMSAP1, GABRG3, AK5, GABRG2,
EPS8L1, DOCK10, CD244, TNP2, NCOA2, CAMK1D, OR1A2, GFOD1, FBXW10B, NKX6-1, RHAG, AFF3, NALF1, ST8SIA3, HRH2, TBL1Y, HSPA1B, PELP1, RAD51B, PTCH1, LRRK1, RNASEL, H2BC11, WNT6, EMC3,
EXD3, OR1D4, PREX2, SCARB1, MAPRE2, DBF4B, IQSEC2, FOXC2, TMEM127, SRD5A3, PLCH2, HEXIM1, SYTL2, GNPTAB, TAB1, ARRB2, TP73, GRID2, CRYBB1, PLEKHF2, KLF12, NCK1, ZFHX3, LOC124906741, ZNF155,
KCNA2, ZNF224, MTNR1B, RNF8, THAP9, ACOT11, KAT6A, KLF13, GRIA1, CCDC106, CNNM4, KRT4, SNX13, DLGAP2, SLC9A2, FUT9, RNF19A, CUL2, SAP30L, MACO1, H2BC15, IKZF4, KLRC4, PRICKLE3, OR7E24,
NGFR, GLUL, SRGAP2, ONECUT1, KRT12, KLK15, PLEKHO1, DNAJA2, ZFYVE9, GOLGA6B, PRLH, MTCH1, TFAP2A, LINS1, KLK11, SPTA1, CUL3, LGALS13, SLC39A7, CCDC28B, YIF1B, ACTL6B, ZBP1, AMBN, EXT1,
GPR45, ZXDA, ZNF780A, ZMYM6, DNAJC6, SP140, RIC3, DUSP21, TEX13A, CTAGE1, SMAD6, NPY2R, CYP2F1, LPAR6, SLC35A1, CDY1, AREL1, DCAKD, VSX1, GUCY2F, H2AC19, HACD3, CRYBA4, SLC52A1, PCDH7,
KLF8, UCP3, ITGA2B, PLD2, SCN7A, FRAS1, SDK2, AMN, ACVRL1, KRT15, JAK3, IL18R1, CNGB3, ADRA1D, ST8SIA5, MCOLN3, EMX1, SPATA1, TEP1, TBX10, ERC2, GUCA2B, MBTPS1, SCN9A, ZNF660-ZNF197,
NEUROG1, TRIM49D2, ECD, CDH9, FKRP, ATP8B3, PLEKHH3, NFKBIL1, HPCAL4, FAABTP, ATF7, TAS2R16, IL9, ITGB3, PARD6B, PCDH11X, CNTN6, FRRS1L, TEX28, TRPM6, PRDM10, SCIN, CBX8, COL19A1, SCARF1,
ATP8B2, FAM110D, OGA, SAMD14, NDRG3, VIPAS39, RGS10, ZNF613, LPAR4, TPH1, NLK, PTPN2, ICAM5, SECTM1, MTNR1A, MTUS2, TAF4, TDRKH, RUNX2, CITED1, STK17B, GTF3C4, LGALS9C, LRRC1, SSX1

Decreased expression (543):
GALE, STUB1, ANKRD10, PYCR1, ZDHHC6, CNDP2, C2CD5, ABCB6, TIMM9, UBE3C, RUVBL1, DUSP6, MRPL12, TUBB6, IER3, PLEKHJ1, SLC5A6, PLS1, PPP2R3C, MRPS16, PCK2, ASCC3, POLR2I, MELK, INTS3,
DSG2, CCDC86, CDK4, TLCD3A, ETFB, PSRC1, TRIB1, RSU1, SUV39H1, MYC, ADO, PSMG1, TCERG1, CHMP4B, HEATR1, TCTN1, PAFAH1B3, ITGAE, DDB2, CETN3, NLRP2B, TLR4, SKIC2, HMGA2, ZBTB35,
CDC20, NFKBIA, TOP2A, ELAC2, NENF, SCAND1, ARFIP2, STAMBP, RXYLT1, FAM216A, ZW10, LSM6, SLC25A13, CDK1, NIPSNAP1, UBE2A, TSPAN4, SLC37A4, GNPDA1, CCNA2, DPH2, ST6GALNAC2, TXLNA, SLC35B1, NDUFAF3,
ENOPH1, IFRD2, PIK3R4, KIF14, AKAP8, PMS1, RPP38, MSRB1, DHX29, CCNB2, PREB, MYBL2, RRP12, SRMS, OXA1L, NUP85, IPO4, RPIA, IDE, POLE2, CENPE, KEAP1, POLD4, ISOC1, PGAM4,
TDP1, CDC25B, NCAPG2, GLRX, AARS1, THTPA, LCMT2, ACOD1, MYCBP, ASF1B, OXLD1, TFB1M, TCFL5, CSTF3, ICAM3, POLR3K, SRRD, RAP1GAP, ORMDL2, DHRS4, COG4, RMI1, CPNE3, ACADM, THAP11,
FANCI, S100A13, AKR7A2, CUTC, GEMIN6, SCCPDH, STX4, SLC50A1, TMEM208, MYLK, CPSF4, STK25, TUBG1, PAM16, ABCE1, PCNA, SRP54, CBR1, GMPPB, BIRC5, MTO1, MPV17, SPG11, MTCH2, MRPL3,
LRP10, PEX10, TRAPPC4, PPY, RBM15B, ACY1, RELB, DECR1, EXO1, GPX4, NDUFC1, PDCD11, MRPL23, GTF2E1, NOC3L, AURKB, HEBP1, PYGL, CCDC90B, FOSL1, IARS2, ARHGAP1, DUS1L, CENPX, LSM4,
MSH5, PEPD, POLR2L, PUS1, SLC2A8, PXMP2, DAZAP1, HOOK2, RWDD2B, ENDOG, SPDL1, DNAJA3, PPP1R14B, CD320, SNF8, MID1IP1, CISD1, EMC9, GDF15, BCCIP, MCAT, TIPIN, TERF2, DPP8, CENPS-CORT,
CDK2, MRPS33, BAZ1A, GAA, CCNH, BSPRY, MRPL17, AK6, EEF1E1, FGFR4, AMDHD2, ELOVL6, LYSET, FKBP3, WASHC4, LIF, IL13RA2, PAXIP1, NDUFAF1, FPGS, INTS6, HADH, DIXDC1, WDR12, CTPS1,
AIMP2, AGA, NAP1L4, GPN3, CDC7, ICAM1, SPAG5, RBKS, RAB20, PAGR1, NUP88, RFC5, AGAP4, FAM174C, COQ9, SLC16A6, EEF2KMT, QTRT1, MRPS7, ATIC, SACS, NAE1, IMPDH2, STAP2, TEDC2,
ZMIZ1, AP1AR, DTYMK, POLA1, FARSA, CDKN3, BNC2, FIBP, NAT9, CEP55, TMEM147, SLC25A10, ZPR1, RBFA, UCHL5, MCM10, PCYT2, NEK4, PIGF, TEX2, APPBP2, ZBED5, TAF9, NUTF2, GTPBP3,
HNRNPC, BBS1, MLST8, MSTO1, ZNF593, RANGRF, DNA2, PSMB10, UQCRQ, LAD1, PEX12, ZNF692, NIT1, MAPK13, ANAPC10, SPRY4, ZWILCH, TIMM8B, PSME2, UFL1, AHCYL1, SPTSSA, EXOSC8, PRMT3, TIMM10,
DUSP3, ICAM2, SLC25A11, EGR1, NOLC1, RRP9, ASPM, SERPINE1, ECH1, PTER, TRAPPC12, EPRS1, KHDC4, MTARC1, AKAP11, MRTO4, ATAD3A, DNPH1, CLPP, PUS7, MRPL57, DHRS2, SLC4A2, LOC128966622, ALG6,
THOP1, MUS81, OIP5, TFDP1, ANKRD17, IFT88, CDC6, TEX30, SNRNP25, SQSTM1, HNRNPAB, NUP62, NINJ2, VARS1, APBA3, TOM1L1, SNAPC1, ATXN2, POLR1G, HIRIP3, ITPA, WDR43, PPCS, CYREN, RBBP4,
SKIC8, STX10, SEC23A, AGMAT, GSTM3, FAM222B, SNRNP40, DDX56, DARS1, GPS1, BCS1L, CERS1, PRSS2, COA3, RBM47, CASP7, MRPL34, BLM, TOMM6, ZNF83, SSBP1, FOXK2, LSM5, COA4, PLS3,
EXOSC9, LAMTOR2, KLHL9, ENAH, GTPBP6, SLC39A4, MAD2L1, MORC2, TOPBP1, MACF1, DDX19A, GLB1L, ANXA5, CIAPIN1, CARHSP1, WASHC3, GNG5, DVL1, KHDRBS3, SPINK2, SMPD2, CENPM, ZBTB24, MEA1, DPM2,
GINS1, FIS1, MAT2A, ATRAID, HMMR, ZNF274, GEMIN2, CIAO2B, POLK, GALK1, TKFC, F3, LDHD, TIMM23, BOLA1, APEH, MTX1, LRIG1, MGP, TRIP13, PMVK, TOLLIP, DNAJC13, SEC61A1, CBY1,
PLPP2, ITGA7, DECR2, MAP2K2, GFUS, ZNF302, RPS27L, RFC4, CDKN1B, ENTR1, TSNAX, NEK1, BCKDK, MYL6B, RNF126, ADAMTS1, TRIB3, MTERF3, PFAS, MAPK1IP1L, KIF4A, IBTK, DHFR, ZWINT, TP53RK,
HSPA14, PLAAT3, BTAF1, JPT1, MED13, HAUS4, ENOSF1, PSENEN, PIH1D1, POLE, MRPL19, NOAZFP, DRAP1, EDEM1, GATM, GTF2E2, ZNF638, SOX9, SDR39U1, CEBPA, HMGCL, SUCLG2, GTF3A, UBR7, PURA,
PHYH, GATD3, HSD17B8, PCMT1, KNTC1, PDF, ARHGAP29, SPOUT1, NT5DC2, DCK, ASL, NDUFB1, YARS1, GSTK1, VKORC1, KCNE4, ASPSCR1, PLGRKT, FAH, HNRNPA2B1, MCTS1, CD40LG, UTP11, CTSL, CDC45,
AXIN1, SCG2, TRAPPC8, CHEK2, TTC4, KDM3A, SOX4, RFC2, RPL36, CNMD, ACP6, MAPK9, FILIP1L, TIMM13, TNNC1, SOAT2, PTPRE, RPRD1A, BARD1, MYO18A, PALB2, PILRB, TRMT2A, TIMM44, MYO5C,
NDUFA7, ASF1A, GYG1, NOP2, RAD51C, ZDHHC4, JADE1, RABGEF1, SRSF7, GATB, ZNF143, SLC25A46, EI24, SIGMAR1, MYG1, ARL4A, CH25H, FMOD
